Genes Down-Regulated In Neuro2a Htt72Q-ni Vs Htt72Q-i PMID28743452
Mus musculus, Enrichr library HDSigDB Mouse 2021

Study: PMID:28743452
Set type: gene signatures collected for Huntington's disease research
Resource: https://www.hdinhd.org/

Genes (267):
Abcc5 Acbd4 Ache Acot1 Adgra2 Adm Agrn Aldh18a1 Aldh1l2 Aldoa Amdhd2 Ap2a2 Arhgdig Arhgef2 Ascc2 Asns Atf3 Atf6 Atp8b2 Bbc3 Bcat1 Bin1 Brsk2 Bscl2 Btg3
Calm1 Carhsp1 Ccn1 Cd74 Cdkn1a Cdr2l Cdsn Cfl2 Chchd1 Chka Cited2 Clcn3 Clic1 Clu Cnn2 Cope Cpe Crlf2 Csrnp1 Csrp1 Cstb Ctsb Cwc27 Cxcl10 Cyp4b1
Daam1 Dctn2 Ddit3 Dennd5a Des Dhcr7 Diaph1 Dock3 Dusp1 Dusp16 Dusp3 Dusp8 Dync1li2 Eef1g Ehd1 Eif3c Eif4ebp1 Epb41l3 Ermard Esd Exd2 Fads3 Fam149a Fam219a Fau
Fbxw9 Fcf1 Fez2 Flnb Flnc Fxn Gadd45a Gap43 Gapdhrt2 Gas5 Gmpr2 Gng3 Gnpnat1 Gpr85 Grhl2 Gstp1 Gtpbp2 Hax1 Helz2 Hid1 Hmox1 Hsd3b7 Hsp90aa1 Hspa5 Hspa8
Hspb8 Ier3 Ifi27l2b Ifrd1 Igfbp6 Il23a Ilk Isg15 Itfg2 Itpk1 Jun Jund Kctd6 Klc1 Kmt5b Lamc2 Lgals8 Lmbrd1 Lonp1 Lonrf3 Ltbp4 Macroh2a2 Madd Mamdc2 Man2c1
Mapk4 Mcam Mib2 Mmp19 Mrpl16 Mrpl23 Msmo1 Msn Mvp Myadm Myl6 Napb Ndrg4 Nectin2 Nectin4 Nes Nfil3 Nfkb2 Nfkbia Nfu1 Nin Nip7 Nmrk1 Nrip2 Nudt18
Oas3 Ocrl Pam Panx1 Paqr3 Pdlim7 Phc1 Pi4k2a Pla2g2e Plat Plaur Plcd3 Plin2 Plppr4 Pmm1 Pnpla8 Polr2c Ppfia3 Ppm1a Ppp1r15a Ppp2r5b Prnd Prom1 Prr13 Psma6
Psmb5 Psmc1 Psmd13 Psph Ptprn Ptprs Rabgap1l Rabggta Rbm25 Reep2 Rela Rem2 Rftn1 Rhbdf2 Rhoc Rhoq Rhou Rhov Rin1 Rnd1 Rnf149 Rnh1 Rnpc3 Rpl27a Rpl32
Rpl36al Rpl7 Rpl9 Rps13 Rps28 Rps29 Rps6kl1 Rps7 Rraga Rras2 Samd11 Sat1 Sbf1 Scg2 Sec61a2 Serpine1 Serpinf1 Sh2d3c Shmt2 Sidt2 Slc12a4 Slc20a1 Slc35e3 Slc7a11 Slc7a3
Smim3 Spred3 Sptbn4 Sqstm1 Srxn1 Ss18l2 Stard5 Stbd1 Stk38l Stmn4 Syn1 Syt11 Syt4 Tagln2 Tcea1 Tcf25 Tgfb1i1 Thyn1 Tmem151a Tmem198b Tmem87b Tmsb10 Tnfrsf12a Tnfsf13b Tpm4
Trio Trmt1 Ttc12 Tubb2b Txnrd1 Ubb Ufsp2 Use1 Usp11 Vash1 Vgf Vti1b Wdr1 Ywhag Zfand5 Zwint Zyx
